Gene list: Expression In Forebrain Of 4 Wk SCA1 Spinocerebellar Ataxia 1 Mice GSE2867
Species: Mus musculus
Database: Enrichr library HDSigDB Mouse 2021
Study: GSE2867
Set type: gene signatures collected for Huntington's disease research
Resource: https://www.hdinhd.org/

Genes (399):
Abcd2 Acad11 Acsl4 Actb Adcy9 Adora1 Agfg1 Ahnak Aif1l Aimp1 Alcam Aldh2 Ankrd33b Ankrd61 Apc Ar Arc Arhgap5 Arpp19 Arpp21 Aspm Atn1 Atp2b2 Atrx Avpi1
Bdnf Bhlha15 Bhlhe40 Bmp1 Brinp1 Brs3 Btbd10 Btc Btf3l4 Bzw1 Cacna1a Cacna2d1 Camk2g Camk4 Camkk2 Cap2 Capn6 Capn8 Cask Catsperz Cbl Cbx1 Ccdc34 Ccdc88a Cckbr
Ccl8 Ccn2 Ccnh Ccnt2 Ccr2 Cd96 Cdadc1 Cdh11 Cdk6 Chn1 Chst11 Cited4 Cldn4 Cldn8 Coch Col19a1 Col4a3 Cops2 Coro1a Coro1c Cpb1 Cpd Cpeb4 Creb1 Crim1
Crp Csmd1 Csn1s1 Csn3 Csnk2a1 Cux1 Cxcl14 Cxcr2 Cxcr6 Dbp Dck Dclk1 Dcx Ddhd1 Ddit4l Ddx6 Dek Dgkz Dhx30 Dio2 Dipk2a Dmtf1 Dnajc2 Dnajc21 Dnm1l
Doc2a Drd2 Duoxa1 Dusp1 Dusp13 Dusp14 Egr2 Eif3a Elavl1 Elavl2 Emsy Enc1 Epb41l1 Epha4 Epm2aip1 Epop Eps8l2 Eral1 Ercc6l Ergic2 Esr1 Fanci Far1 Fbn1 Fbxl3
Fbxo33 Fbxw7 Fdft1 Fgfr1op2 Fhod3 Fignl1 Fmo2 Fmod Foxn1 Frmd6 Fut8 Fut9 Gabbr1 Gabra1 Gabrb2 Gabrb3 Gabrd Gad1 Gcm2 Gcnt2 Gdpd5 Gfra2 Gm2a Gm5414 Gmfb
Gna14 Gp1bb Gprc5b Gpt2 Gria3 Grsf1 Gstm5 Gucy1a1 Hcar2 Hesx1 Hif1a Hipk3 Hmgcr Hnrnpa3 Hnrnpll Homer1 Hpgd Hrg Hs2st1 Hsp90b1 Htra3 Id2 Ifna14 Igfbp4 Igfbp5
Igfbp6 Igkc Il20 Il36b Incenp Irx5 Itgav Itgb5 Itih5 Itpka Itpr1 Jdp2 Kalrn Kcnb1 Kcnma1 Kcnq5 Kctd1 Kdm5a Kif1c Kif5c Klb Klf10 Klrk1 Kpna1 Krtap5-24
Lamp5 Lancl2 Lasp1 Lce1g Lhx3 Lin7b Lingo1 Lpgat1 Lpl Lrrc4 Lta4h Macir Magi2 Malat1 Map2 Map3k5 Mapk6 Marcksl1 Mast3 Mc2r Mcm10 Med1 Mgll Midn Mis18bp1
Mllt6 Mrpl42 Ms4a1 Msh6 Mtch2 Muc20 Mybl2 Myh6 Myh7 Myl4 Myo5a Naa15 Napa Ncam1 Ndn Nectin3 Nefm Net1 Neto1 Nfix Nfya Ngef Nlk Npc1 Nphp3
Npnt Nptxr Nr2c2 Nr4a1 Nrcam Nrg3 Numb Olfm1 Oxr1 Papola Parm1 Paxbp1 Pcmtd1 Pde7a Pdzrn3 Pex3 Pfkfb2 Phactr1 Pi4ka Pip Pkhd1l1 Pla2g2d Plcb1 Plod2 Plxnd1
Polr2a Ppargc1a Ppp1r3a Ppp1r7 Ppp2r1a Pradc1 Prss3l Psip1 Ptgs2 Ptn Ptprf R3hdm1 Rab3c Rab40b Rabep1 Rad51b Rasd2 Rasgrp1 Rasl10a Rbm39 Rbm5 Rcan2 Rem2 Rexo4 Rgs4
Rgs8 Rims2 Rin1 Rnf114 Rnf17 Rpia Rptn Rspo1 Rsrc2 Ryr2 S100a6 Sacs Samhd1 Scara5 Scn1a Sell Selp Sema4a Sema7a Senp2 Serpinb11 Slc12a1 Slc12a2 Slc17a3 Slc23a1
Slc25a17 Slc25a2 Slc27a5 Slc66a2 Slc6a4 Slc8a1 Smarcd1 Smc6 Smyd2 Sowaha Speg Spock1 Srf Srrm2 Ssr1 Stard8 Strbp Styxl1 Syncrip Syne1 Syne2 Syp Syt1 Syt11 Taar1
Tab2 Tagln2 Tanc1 Tas1r1 Tbce Tbl1x Tdo2 Tfrc Tmem109 Tmem43 Tmem59 Tnfrsf25 Tnnc1 Tnnt2 Tnrc6a Tpp2 Tpr Trim37 Trpc3 Tspan8 Ttc13 Ttc14 Ttc3 Ttl Tuba1a
Tuba1b Tuba1c Tyr Tyro3 Ube2m Ube2v2 Uhmk1 Uqcrc2 Usp2 Usp9x Vip Wnk1 Wnt1 Wnt2b Xpnpep2 Zbp1 Zbtb16 Zdhhc14 Zfhx3 Zfpm1 Zfyve21 Zg16 Zmym5 Zmynd8
